# GSE129370_2_v_3_ethanol_mouse

Organism: Mus musculus (genes given as human orthologs)
Source: Harmonizome dataset RummaGEO Drug Perturbation Signatures
Set type: drug perturbation
Association: gene-drug perturbation associations by differential expression of gene following drug perturbation
Measurement: gene expression by RNA-seq

wt liver sample pair fed strain c57bl/6 age 3 months agent /variation wildtype sex female vs ko liver sample ethanol fed strain c57bl/6 age 3 months agent /variation sirt6 specific knockout sex female (RummaGEO, )

Increased expression (873):
MRTO4, SLC3A2, TMEM161A, TRIM23, RAB11FIP3, HTATIP2, DYNLT3, UBALD1, MTHFSD, GPR153, PI4K2A, CSRP1, BMP3, TRIP6, FOSL2, MAFF, MOXD1, SERTAD4, DENND2B, EYA3, CLIC4, SMYD5, MAP4K4, GPR107, NAA15,
ADAM15, POGLUT1, TUBB4B, TUT1, TTYH2, POLK, PI4K2B, GPATCH2L, DNMT3B, C3orf18, B9D2, GPR39, MIA, SMARCAD1, TSEN2, KLF6, DUSP4, RADX, ATF3, MYH10, CUL5, MFSD8, ZBTB4, CLDN4, ZNF655,
BTBD19, ESRP2, NRAS, BCL9, CNTN2, DDX27, PCK2, RASL11A, KRT8, RELL1, TMEM178A, L3MBTL3, TRUB2, KDM4A, TMPRSS4, SERINC2, CD109, RARRES1, SLC36A4, IER5, HAPLN4, GAS7, MYRF, TRIM2, GNL3L,
DDX18, TTBK2, CPNE8, CCDC120, RRS1, PTPN23, NCDN, C3orf38, COL13A1, AARS1, INSYN2A, SLC48A1, DDC, ZFAND2A, CCNC, OSGIN2, THBD, ID4, TRMT6, RHBG, WIPI2, ITPK1, MEF2A, NSUN3, JUN,
ATP2B2, HSPA4, HRK, BLCAP, RPS6KA3, UBOX5, CFAP44, APEX1, SGSM3, ARID3A, KIFC3, SNRNP35, MPZL3, NGDN, CHKA, TRMT5, CDK7, YAP1, GTF2E1, FAM81A, CDKN1A, ZNF316, NSUN5, GDPGP1, RRP8,
SLC30A1, TP53, MRPS2, TEX38, SCAMP5, TUNAR, PLPP7, PLIN2, RPS27A, RORA, HHIPL2, LMNA, CHST13, WNT5A, KCTD15, SDAD1, TNFSF18, TMEM67, CHAMP1, HPS4, DBN1, MAPK7, PHF6, FHIP2B, MRTFA,
CKAP4, IGSF11, DRC4, TRMT10A, RNF225, TJAP1, ABLIM3, ZFP37, TFE3, ZFAND5, ZMYM6, ACSL4, SPATA24, DDIT3, BCKDK, FRAT1, ARHGEF2, CTNS, PDGFA, PIGQ, SEC22B, MDFIC, GPR15LG, CAP2, PTGES,
TMEM181, DUSP16, ODC1, ACSF3, PPP1R3F, SF3A2, RHOQ, POLR1F, REPS1, GPAT3, ARL14EP, RNMT, IRF6, FAM135A, PLEKHA1, IFRD1, NLRP12, MAFK, ANKRD40, RELB, DTX3, SLC16A5, HJV, TRIM27, C1orf35,
TSPYL1, GOLPH3, CDA, PES1, MYO1C, MTDH, CYSTM1, CREB3L1, TACC2, SLC35F6, KPNA2, TLCD3A, TANC1, PHC2, DCAKD, AP5B1, B4GALNT3, ELP2, KIAA0513, CXADR, TAF1B, CAPN2, SKIC3, LRRC14, INAVA,
YTHDF2, SAMD4A, ITM2C, CUL2, LYVE1, DESI2, SUPT7L, IMP4, GCNT4, NAPG, EVI5, RAI14, DACT2, LRFN3, SPATC1, ETHE1, TFCP2L1, CCDC91, ZNF23, ZMPSTE24, TBL2, PWWP2B, GNL2, C1orf216, NTMT1,
AAR2, JUND, SAT2, UBIAD1, RASSF3, RRP7A, SLC52A2, QSOX2, PTPRU, FNDC9, KAT5, ANKRD46, MAP7, MTHFD2, PSAT1, OLFM1, WDR74, ABITRAM, ITSN1, MCU, ARFIP1, GDF15, SLC68A1, LAPTM4B, MAPKAPK2,
IGF2BP1, SRM, ANXA9, CFAP418, PRKCH, TRA2B, MICU3, THUMPD1, NOC3L, FUZ, YPEL4, DUSP10, C9orf72, ZRANB2, GFPT1, SLC35D1, BBC3, TBCEL, PLK2, MARS2, NCEH1, DUSP3, KDF1, ZFP90, SERINC5,
PDE4B, DNAJA3, RBM45, CSNK1E, YPEL2, PPP1R21, PPID, RLIM, GGA3, MAPK6, SUPT20H, CBLL1, ETS2, MARVELD3, WFDC2, GTF2H3, CTDP1, MIDEAS, SFTPD, H1-2, MAST2, CTU2, AKAP12, SYT14, SIRAL1,
PCDHAC2, IL17RB, CCSER2, AFTPH, TYMP, SOCS6, FSAF1, KDM5B, ACOX2, NRARP, ZNF672, CCDC186, CHM, GRN, LRRC41, DDX24, PAK1IP1, TSHZ2, CSMD1, SLC20A1, SLC12A4, AFP, PWP1, WDR73, LZTS2,
NICN1, MKRN2OS, ZFYVE16, CDC27, C21orf91, ATG4B, SPTLC2, CDCP1, STAM, RSAD1, PLOD1, GRAMD1B, MTNR1B, G3BP1, TOM1, TUBB6, TNFRSF12A, UNC45A, ARMCX3, SPRING1, MINDY1, MSX2, STON2, PDE12, TRIM32,
NT5C3B, DTX4, SEMA3F, TGM2, AHI1, FAN1, PAWR, DHX32, ZBTB10, RUVBL2, LRRC8E, PLIN3, RFX4, RNF40, PRKAB2, MKS1, YARS1, LZTR1, RAD9B, PELP1, CHRNB1, IFNGR2, NUDT18, CLCN5, S100A10,
SLC1A4, MPZL1, PGS1, ZDHHC13, ZNF518A, DIAPH3, CLIP2, MAK16, SWT1, NRIP1, GPATCH11, ELP5, FABP4, TMPRSS2, THUMPD3, RUFY2, ADA, GNAI3, IGFBP1, FAM78B, GNL3, KIAA0930, CIDEC, EXOSC10, FAM171A2,
TREH, RUSC1, INHBB, LITAF, SLC22A15, ARMC8, LIN7B, WNK3, NCKAP1, TPM4, MALRD1, ZBTB21, ADAMTS1, SERPINA12, GPX2, ORC4, CD93, C8orf74, BLZF1, ADGRV1, CBX2, IMPG2, ARMCX4, SPATS2, RHBDF2,
SARS1, ATF4, NOC4L, IVL, VPS39, MSANTD4, APOLD1, WDR43, SPRED3, BAK1, TNFAIP2, FAM20A, NUDT4, CABLES1, MAPRE1, SAMD4B, ZNF449, NCBP1, LIG3, TTC33, ATF5, CDR2L, GALNT10, DUSP5, NDOR1,
MKNK2, CCDC66, SERPINA7, NOP58, RASSF1, TJP2, RTN4RL1, UBE2W, DYNC1LI1, FTSJ3, MTMR6, BAG2, BLNK, STK40, LHX4, NFKB1, STT3B, CYYR1, FCHSD1, TAB2, RHOU, KTI12, OXNAD1, NSF, MYBBP1A,
F11R, CSNK1A1, BCL3, UBE2D2, BLOC1S3, ZNF518B, INSIG2, PRMT2IP, GARS1, GMEB1, GJC3, JAM2, C2orf81, TOMM20, SRSF9, SYT12, BROX, HEATR3, PRKX, RRP12, SEMA4C, TRPM6, NUPR1, NT5E, PDLIM1,
SGPP1, FEZ1, SRFBP1, EZH1, TNK2, ZBTB18, F2R, SEPTIN7, SEPTIN11, N4BP3, DHX34, FEM1C, SLC7A1, PWP2, GSN, TUBA1C, H1-10, GPRC5B, GALNT2, PPAN, TNFAIP1, POLR1E, TPBGL, LY6D, ADCY1,
CDX4, EXT1, MYOM3, DDX28, DUSP8, SLC41A1, CMTR2, ACP2, RNF144A, CCDC43, RELA, CYP2U1, HAGHL, TSPAN33, ADO, MXRA8, BCL11B, TM9SF4, CCDC180, MRM3, ALDH18A1, TMPRSS9, ZNF445, LEPROTL1, GADD45A,
SLC38A7, TRIM24, SLC25A12, CD14, EIF4G3, GJB2, KCTD20, PPM1F, ABCF2, NMRAL1, CTSL, CCDC86, PLPP1, SYNPO, ASNS, C1QL4, FOXN2, ZSCAN21, CHIC1, EBNA1BP2, ERO1A, DEF8, ALKBH1, STK39, CLCF1,
TBK1, RABAC1, TLR5, METTL1, SF3B4, MMD2, CEBPG, ITGA7, EXOSC1, BCL2L14, TUBA1A, TMEM165, TRMT2A, RANGRF, SIKE1, TMEM185B, CHMP1B, SQSTM1, MED21, PPP1R15A, NIFK, MESD, ATP6V0A1, CDC42SE1, CD151,
CALML4, NOL11, ZNF746, PDP1, PGAM5, LPCAT1, LRRFIP1, PAM16, APOA4, SNX12, NOP56, GATAD2A, HSPA4L, FBXO44, SLC2A1, PPM1B, YAE1, USP38, ADORA1, NOP14, RSAD2, ZNF22, DOCK7, IGF2, HNF1B,
NEDD9, CLDN1, LSG1, XPO5, SOWAHB, SNX8, SNX24, SRMS, CLINT1, IL4R, AVPR1A, NOB1, POLR1G, SULF2, HMOX1, EXOC3L4, MAP1S, SLC25A17, YWHAG, HOPX, EARS2, GARIN5A, TMBIM1, HR, LRRFIP2,
IST1, KIF3B, ATP6V1B2, METTL3, SRXN1, SPRY2, DIABLO, SPACA1, TBC1D25, PRUNE1, SACK1H, OTUD7B, NQO1, KPNB1, ADRA2A, SKIL, EPS8L2, TEX10, EEF1E1, CDIPT, C5orf63, MRS2, SGK1, FST, KLHDC4,
CEBPZ, NETO2, IKBKG, CD9, MAP3K14, CC2D1B, FAM187B, CENPB, SLU7, JRK, RPP38, ZNF202, REXO2, TLCD5, ABCC4, PRRT4, GSS, PLA2G12A, ZWINT, MARVELD2, MTREX, RIC3, PSME3, GRID1, DHRS13,
ARHGEF5, NUDT5, BTG3, APP, RAB6A, CYP26B1, CA14, CASZ1, BNIP5, ZFR, MCAM, MYEF2, LCMT2, GATA4, NEK6, ARPP19, ABCE1, PICALM, MIER2, KCTD18, HNRNPF, MANSC1, PRKCSH, ZNF207, STX1B,
GTPBP2, E2F3, ARHGAP1, PARS2, H1-4, ATP9A, CYB5R1, MYADM, SCO2, WARS1, ZPBP2, DUSP6, ADNP2, ASAP2, SLC16A6, TAGLN2, UTP4, ACTG1, TSPAN9, NLE1, DDX42, RNF11, AJUBA, COL4A5, ICAM1,
PGGT1B, PIGH, WDR33, PRRG4, CSDE1, VPS18, TPRA1, RPF2, MYC, PHF21B, RALGAPA1, TARDBP, ANKRD39, ELAC2, C11orf86, EME2, ALKBH2, EPRS1, STC1, G3BP2, GAL3ST4, IRAK2, TUFT1, IRAK1, SUGP1,
KCP, VPS36, FNDC3B, PKNOX1, CINP, SNX33, KLHDC8A, C8orf33, APBA2, CREB3L3, RPS6KC1, WDR75, CLDN2, EXOSC9, C11orf96, ACVR1B, ZNF770, PRPS1, VPS37C, CALD1, GMFB, LTV1, FNTB, RBPMS, PICK1,
ERCC8, MAPK4, CNOT11, UBL3, PYCR2, HSPB1, PROM1, IARS1, C3orf70, LRRC57, NIP7, ATF6, RAD23B, GTF2IRD1, MAP2K4, NSG1, SHTN1, ZNF322, ACOT6, MOCS3, RAB36, BAG5, MAT2A, OR52D1, ZFR2,
BYSL, ETF1, AREG, RRAGA, LMBRD1, MFSD6, CCNL1, BAP1, PLEKHH3, CDC42EP1, AKAP11, DNTTIP2, ZNF221, MSRB3, LSM14A, EPB41, FOXE1, RAB11FIP4, ALPL, TM4SF4, TRIB3, SLC13A2, XRCC4

Decreased expression (667):
A1CF, A4GNT, AARD, ABCA2, ABCB10, ABCB6, ABCB8, ABCG5, ABHD14B, ABTB1, ACAD8, ACAD9, ACBD5, ACLY, ACO1, ACOT12, ACOX3, ACSM3, ACTL9, ACTN1, ADAM17, ADH4, ADH7, ADIPOR2, AFMID,
AGGF1, AK2, AK3, AK4, AKR1D1, AKT2, ALAD, ALAS1, ALDH4A1, ALDH6A1, ALG6, AMDHD2, AMOTL2, ANK2, ANKRD28, ANKRD37, ANO2, ANXA11, AP4M1, APLF, AQP11, ARHGAP19, ARHGAP29, ARHGEF37, ARID4A,
ARL6IP1, ARL6IP4, ARPP21, ARSB, ARSK, ASAH2, ASAP3, ASIC5, ASPG, ASTE1, ATAD2, ATG14, ATN1, ATP11C, ATP13A2, ATXN7L2, AVEN, BAHCC1, BBOX1, BCAS3, BCKDHA, BCO2, BDH1, BDH2, BEND7,
BIRC2, BMF, BNIP3L, BRCA1, BRD9, BRIP1, BTBD6, BUD13, C15orf61, C2orf69, C4orf33, C4orf54, C6orf136, CA8, CAB39L, CABCOCO1, CACNG8, CALCOCO1, CAMSAP3, CAPN7, CARD11, CASP3, CASP9, CBX1, CCDC148,
CCDC163, CCDC57, CCNE1, CCNY, CD320, CDC14B, CDC42EP4, CDK2, CENPK, CEP152, CEP43, CEP72, CEP85L, CERS6, CFAP20, CGNL1, CHAF1A, CHRAC1, CHRNE, CIART, CIZ1, CLCC1, CLCN2, CLEC9A, CLK1,
CNOT12, COG4, COL18A1, COL24A1, COPS7B, COQ10B, CORO1B, CPPED1, CPT1A, CSK, CTBP1, CTDSP1, CTF1, CTNNBIP1, CTSH, CUL4A, CWF19L1, CXCL12, CYB5B, CYP27A1, CYP2E1, CYP46A1, CYP7B1, DARS2, DBF4,
DCAF17, DCAF6, DCLK3, DCPS, DDI2, DDX23, DDX46, DDX5, DECR2, DHCR24, DHDH, DHFR, DIS3L, DLAT, DMAC2, DNA2, DNAJC22, DNASE1, DOCK4, DOK3, DPYS, DUT, DYM, EBI3, ECHDC1,
ECHDC2, ECM1, ECSIT, EEF1A1, EEF2, EGLN2, EIF2AK1, EIF3F, EIF4B, EIF4E3, ELOVL2, ENDOG, ENPP1, ENPP3, EPB41L4B, EPB41L5, ERAP1, ERBB4, ERG28, ERGIC2, ERGIC3, ETAA1, F13B, F9, FA2H,
FAAH, FADS1, FADS2, FAM151B, FAP, FASN, FASTKD1, FBXL20, FBXO7, FCHSD2, FCRL5, FDFT1, FMO1, FMO2, FOXO3, FOXO4, FREM3, FXN, FXR1, FZD4, GAMT, GAN, GANC, GDI2, GLE1,
GNB2, GNE, GON7, GPAM, GPBP1L1, GPD1L, GPR155, GPR68, GRAMD1A, GRB7, GREM2, GRSF1, GTF3A, GYS2, H2AC19, H2AZ2, H6PD, HAO1, HAUS4, HCLS1, HECTD3, HERC3, HGFAC, HHIP, HLF,
HMGCR, HMGCS1, HNMT, HOMER2, HOOK2, HP1BP3, HPGD, HPN, HRG, HSF4, HTR2A, IDH1, IDI1, IDO2, IGSF5, IL15RA, IL31RA, IL6R, ING1, INHBC, INMT, INSIG1, IP6K2, IQSEC2, IRF7,
ISOC1, IWS1, KANSL1, KANSL1L, KAT2B, KCNA2, KCNK5, KCNN2, KCTD2, KIAA0319, KIF16B, KLF1, KLF13, KLHL13, KLRG2, KMT5A, L2HGDH, L3HYPDH, LDAH, LDB1, LIG1, LIPA, LIPG, LMBRD2, LRIT1,
LRIT2, LRP4, LRRC4, LRTM3, LSM6, LTO1, LUC7L3, MACO1, MADD, MAN2C1, MAP2K3, MAP2K5, MAPRE2, MARCHF8, MAST3, MBD3, MBOAT7, MBTD1, MC3R, MCC, MCOLN1, MED16, MEPCE, MGAM, MGAT5,
MIA2, MINDY2, MINDY4, MIP, MIS18BP1, MMAB, MME, MMS19, MMUT, MOB3C, MOSPD2, MOSPD3, MOV10, MPP1, MPP2, MPP4, MPZL2, MRO, MROH2A, MRPL48, MS4A14, MSH2, MTHFS, MTR, MTUS1,
MYORG, NAA35, NAA60, NADK2, NADSYN1, NAMPT, NARF, NCAM2, NCAPD3, NCBP2AS2, NCKAP5, NDFIP1, NDFIP2, NDRG2, NECTIN3, NEK1, NFIB, NGEF, NHLRC2, NLN, NLRP6, NMRK1, NOP53, NOX4, NPR2,
NR1I3, NRN1, NSG2, NSUN4, NUDCD3, NUDT12, NUDT6, NUP133, NUP62, NXPE2, NXT2, OARD1, OCIAD2, OGFRL1, OLFM3, OPA3, OXLD1, OXR1, P2RY1, PADI3, PAFAH1B3, PANK2, PANK4, PAOX, PAPSS2,
PAQR9, PBX2, PC, PCBP2, PCMTD1, PCOLCE2, PCSK4, PCSK9, PCYOX1, PCYT1A, PCYT2, PDCD7, PDE3B, PDE4C, PDK2, PDLIM5, PDXK, PDZK1, PEX6, PEX7, PFKFB1, PGBD1, PGGHG, PGR, PHAF1,
PHKA2, PHLDA1, PHTF1, PHTF2, PIAS2, PIGO, PIGR, PIGX, PIH1D1, PIK3R2, PINK1, PLAG1, PLD6, PLEKHG3, PLK5, PMF1, PNMA8C, PNPLA3, POC1B, POLD2, POLR3G, POLR3GL, PPM1N, PPP1R10, PPP1R3G,
PPP2R3A, PPP2R5A, PPP2R5D, PPP3CB, PRDX5, PRIMPOL, PRKACB, PRKD3, PROC, PRODH2, PROS1, PROZ, PRPSAP1, PRR16, PRR36, PSTPIP2, PTH1R, PTOV1, PTPRD, PURG, RAB43, RAB5B, RABEP2, RALGPS2, RANBP3L,
RASAL2, RASSF7, RBFOX2, RBL2, RBM33, RBM47, RBP7, RDM1, RFC5, RGR, RILP, RMND1, RNASE4, RNASEH2A, RNASEH2B, RNF13, RNF152, RNF167, RNF169, RNF19B, RNPEPL1, RORC, RPP21, RRM2B, RSRC1,
RTF1, RUFY3, RUFY4, RUMY1, RWDD2A, RXRA, S1PR1, SARDH, SCARB1, SCARF1, SCNN1A, SDC4, SDHA, SEC31B, SELENOO, SEMA6B, SEPHS1, SFPQ, SGCG, SH2D4A, SH3GLB2, SHF, SHLD1, SHMT1, SHMT2,
SIAH2, SIGIRR, SIRT3, SIRT7, SLBP, SLC12A7, SLC12A9, SLC15A4, SLC16A2, SLC16A7, SLC17A2, SLC25A19, SLC25A23, SLC25A32, SLC25A38, SLC27A5, SLC29A1, SLC35A3, SLC35A5, SLC39A2, SLC44A3, SLC46A3, SLC5A6, SLC6A16, SLC8B1,
SLCO1B3, SLCO4A1, SMARCD2, SMC2, SMC4, SMG6, SMIM1, SMS, SNRK, SNTG2, SOX6, SPAG7, SPRN, SRBD1, SRGAP3, SSBP3, SSH2, STARD4, STARD7, STAU1, STK11, STK35, STK38, STRN, SUCNR1,
SUDS3, SULT1B1, SUV39H1, SYDE2, SYNGR2, SYPL2, TAPBP, TAPT1, TARBP2, TBATA, TBC1D13, TCEA3, TDRD7, TECR, TEF, TENT5A, TESK2, TFR2, TGDS, THAP11, THAP4, TIPE1, TK1, TLCD1, TLE4,
TMBIM6, TMED1, TMEM170B, TMEM184C, TMEM25, TMEM267, TMEM276, TMEM39B, TMEM63B, TMPRSS6, TMTC2, TNFRSF1B, TPST1, TRAF4, TRAK1, TRIM65, TRO, TSC2, TSC22D3, TSPAN12, TSPAN14, TTC39C, TTC7B, TYR, TZMP1,
UBE2H, UBE2R2, UBTD1, UEVLD, UMAD1, UNC119, UPF3B, UPP2, USF2, USP2, VCF2, VEGFB, VIPR1, VPS51, VPS54, VPS9D1, VTN, VWCE, WDCP, WDFY2, WDR38, WDR6, WDR62, WDR76, WDR93,
WRN, XYLB, ZBTB12, ZBTB17, ZBTB44, ZBTB48, ZDHHC19, ZDHHC23, ZFAND4, ZNF277, ZNF496, ZNF524, ZNF579, ZNF76, ZNRF1, ZNRF2, ZPR1

Study: GSE129370
Link: https://rummageo.com/term-search?q=GSE129370
